Silenced gene: DNM2
Species: Homo sapiens
Database: CM4AI KOLF21J CRISPRi Gene Perturbation Atlas, Harmonizome

Up-regulated genes (258):
A3GALT2, ACADL, ACE2, ADAD2, ADAM7, ADARB2, AKR7L, APLN, APLNR, APOA2, ARID1B, ARMCX5, ASB4, ASCL1, ASCL3, ATP6V1F, BIN2, C1QL4, C3orf18, C5AR1, C5AR2, CAPS, CARNS1, CCDC154, CCDC177,
CEBPB, CELA2A, CEND1, CER1, CERCAM, CFAP107, CFAP299, CFAP47, CFAP61, CHADL, CLEC6A, CMPK2, COL9A2, CYP2E1, DBH, DBNDD1, DCAF12L1, DEFB1, DEPTOR, DIO1, DKK2, DLC1, DNAH14, DNAI7, ECM1,
EIF2S3B, EIF3CL, ENTPD2, EOMES, EXOC3L2, F7, FAM167B, FAM177B, FAM186A, FAM209B, FAM76A, FAM81B, FCN3, FGF18, FGL2, FOSL2, FOXN4, FUT5, GABRA4, GABRD, GAD2, GALNTL5, GCKR, GCM2, GFI1B,
GGT6, GH2, GPATCH3, GPATCH4, GPBAR1, GPR143, GPR22, GPR52, GPRASP3, GSTP1, GYS2, H2BK1, H3C14, HEATR6, HLA-DOB, HMGB4, IER5L, IFIT1B, IFT70B, IL18, INCA1, INMT, INSL4, INSL6, IRF8,
ITGB7, ITIH2, ITK, KCNF1, LEKR1, LEPROTL1, LGR6, LIN7A, LMOD3, LOC124904542, LSMEM1, MAGEA4, MAGED2, MAPRE2, MEIOSIN, METTL23, MINAR2, MIOS, MMP12, MMP28, MPO, MRPL38, MRPL44, MSMP, MYO16,
MYO18B, NAE1, NANOS3, NCMAP, NDST1, NDUFAF7, NDUFV3, NECTIN2, NMBR, NOTCH2NLR, NOTUM, NPR3, NR1I3, NUTM2F, NYAP2, NYX, ODF1, OR5V1, PAPOLB, PCDH15, PCDHA13, PCDHB16, PCDHB8, PCDHB9, PCNA,
PDF, PEAR1, PGM5, PHF11, PIK3R1, PLA2G4D, PLEK2, PLGLB1, PMPCB, PNPLA4, POLR2G, POTEJ, PRPH2, PRSS54, PSMA6, PTGFR, PTHLH, PTTG1, PXDC1, RAE1, RAPSN, RASA4, RBM39, RBP4, REP15,
RGCC, RGL4, RGPD3, RGS11, RIMOC1, RNASE9, RNF148, ROPN1B, RPEL1, RPL24, RPL5, RPS23, RSPH10B2, S100G, SCN2B, SCN7A, SEC62, SELE, SELL, SERPINA11, SHCBP1L, SHISA7, SIAE, SIAH2, SIRPG,
SLC22A8, SLC25A45, SLITRK4, SMAD2, SMARCA1, SNRPE, SOCS7, SPMAP2, SPTLC1, SPTSSA, SREBF1, SRGN, STK40, STOML3, SVIP, SYNDIG1, SYTL4, TAF7L, TBX1, TBX10, THPO, TIE1, TIGD2, TIGD3, TIMM22,
TIMM50, TMEM126A, TMEM225B, TMEM88, TMEM9, TRAK2, TRAM2, TRIM29, TRIM50, TRMT2A, TRPS1, TSPAN19, TTC22, TTC36, TUBB, UBA7, UBE2L5, UPK1B, UQCC3, UQCRB, UQCRH, UTS2R, WEE2, WFDC10A, WFDC9,
ZBED6, ZC3H13, ZFP3, ZMYND10, ZNF33A, ZNF639, ZNF804B, ZNF843
